Set: BB-17-GC12_0.01uM
Species: Homo sapiens
Database: Harmonizome dataset NIBR DRUG-seq U2OS MoA Box Gene Expression Profiles
Description: Dose=0.01uM, Tributyl-{4-[(R)-2-(N'',N''''-dicyclohexyl-guanidino)-3-naphthalen-2-yl-propionylamino]-benzyl}-phosphonium, BDKRB2 antagonist targeting BDKRB2 (Novartis, 6604943)
Link: https://pubchem.ncbi.nlm.nih.gov/compound/6604943
Set type: drug perturbation
Association: gene-drug perturbation associations by differential expression of gene following drug perturbation
Measurement: gene expression by RNA-seq

Increased expression (1):
- RNASEK (ribonuclease K)
